# BRD-K28610502_-666_MCF7_6.0_h_10.0_um

Organism: Homo sapiens
Source: Harmonizome dataset LINCS L1000 CMAP Signatures of Differentially Expressed Genes for Small Molecules
Set type: small molecule perturbation
Association: gene-small molecule associations by differential expression of gene following small molecule perturbation
Measurement: gene expression by L1000 assay

Increased expression (28):
- FOSL1 (FOS like 1, AP-1 transcription factor subunit)
- ARHGEF40 (Rho guanine nucleotide exchange factor 40)
- PRKAR2B (protein kinase cAMP-dependent type II regulatory subunit beta)
- 1060P11.3
- MGLL (monoglyceride lipase)
- TNFAIP3 (TNF alpha induced protein 3)
- ATP1B1 (ATPase Na+/K+ transporting subunit beta 1)
- TUBB2A (tubulin beta 2A class IIa)
- CD36 (CD36 molecule (CD36 blood group))
- PHLDA2 (pleckstrin homology like domain family A member 2)
- EGR3 (early growth response 3)
- TMEM158 (transmembrane protein 158)
- SEL1L3 (SEL1L family member 3)
- AREG (amphiregulin)
- DUSP5 (dual specificity phosphatase 5)
- IER3 (immediate early response 3)
- NFKBIA (NFKB inhibitor alpha)
- KLF9 (KLF transcription factor 9)
- LDLR (low density lipoprotein receptor)
- FHL2 (four and a half LIM domains 2)
- MAFF (MAF bZIP transcription factor F)
- CCL20 (C-C motif chemokine ligand 20)
- PHLDA1 (pleckstrin homology like domain family A member 1)
- PTX3 (pentraxin 3)
- TPM4 (tropomyosin 4)
- KLF4 (KLF transcription factor 4)
- EPCAM (epithelial cell adhesion molecule)
- PLIN2 (perilipin 2)

Decreased expression (5):
- ASMTL (acetylserotonin O-methyltransferase like)
- EFEMP1 (EGF-like fibulin extracellular matrix protein 1)
- EFNB2 (ephrin B2)
- ITM2A (integral membrane protein 2A)
- SLC4A4 (solute carrier family 4 member 4)
